Organism: Homo sapiens
Source: CM4AI KOLF21J CRISPRi Gene Perturbation Atlas, Harmonizome

Up-regulated genes (245):
ITGB1BP2, AIPL1, GJC2, CIST1, ARHGAP9, CMPK2, LY6G5C, ADAM18, C1orf87, FKBP1C, FOXJ1, PLCD3, P2RY8, GRAP2, RP1, HAMP, TPSD1, TLR1, MSANTD1, TMEM100, KRT86, IFI35, NTRK1, TMEM229A, NTRK2,
GHR, BMP5, HAL, IRF9, GPC4, SPMIP7, GPR6, ANKRD65, RGCC, S100Z, TMPRSS15, RNF224, CSF3R, CIDEA, RTN3, DST, ANKRD31, GMNC, TRPC3, TRPA1, OAS3, ZFP28, ISM2, CYP3A43, FIBIN,
PCDHGB4, SDR42E2, CLASP2, P2RY2, ESM1, CAPSL, TNS2, MAPK11, OVCH1, MUCL3, LEO1, KCNN4, IHO1, NPHS2, PIK3R6, SOX5, RPL32, ZFP69B, SOX21, CNTF, HTR3E, NUPR1, AMH, IL22RA2, RPL37,
IL9R, SPRY2, CSNK1A1L, INSYN1, ZC2HC1B, BHMT, CLEC20A, CNTN6, NPY2R, IL12B, SOX14, NOPCHAP1, HIGD1C, TRIM2, OXGR1, CLDN6, ZNF549, LPAR5, GATA4, RECQL, GSTP1, MROH2A, CIAO2A, GATA2, GDNF,
MDFIC, RLN1, SOSTDC1, SLC75A1, GFAP, CALM1, MORN5, SLC22A24, NUGGC, UCN3, DUOX2, RNF103, RPL15, HP, RPL37A, USP26, IDI2, ANKS4B, TBC1D10C, CEACAM16, RGPD3, NRROS, FBXO32, WTIP, MS4A4A,
TMEM258, SMCO1, SUPT20HL1, LRRC71, VSIR, BEST3, HMX1, OLIG3, UBFD1, PPFIA3, CHIT1, NKX2-4, CLDN11, LBHD1, SNX32, SHROOM1, SLC46A2, PPM1K, CRX, MEF2D, CSNK2A2IP, ANKRD60, GOLGA8O, DEFB109B, RAB44,
NOTO, C8orf74, PDIA6, NPFF, PSKH1, UQCRH, SNRPD1, ACY3, OR52H1, VAV1, PCDHGA7, KLHL1, GDI2, BEAN1, LRRC43, KISS1, FBXO10, SLC23A1, BIN2, ZC3H11D, NADK, ZNF436, B3GALT1, PLIN4, DEPTOR,
BSG, PRSS33, RNASE6, CES4A, FOXA2, MAFG, H3C12, MS4A2, RGS11, ZIC3, WFDC6, UCHL1, ANKRD54, PCK1, RAC2, ABCG5, TNFSF18, TAF6, LYPD5, FAM110D, ESCO2, ZIC4, DEFB135, GATM, IQCJ,
SPHKAP, WDR87, SLC2A9, HBG2, KCNK3, BEX1, SMIM23, ADRA2A, ERVK3-1, RPS29, SPMIP11, FANCC, MAGEA12, ITGB7, ICAM2, MEFV, FAM3D, PPEF2, PCDHGB2, ESR2, GP1BA, FOXD1, DNAJC19, H1-6, ARMCX5-GPRASP2,
EIF4G1, CPO, OR9Q1, NAT16, G6PC1, ERICH5, CCDC154, WDR43, GZMM, FAM194C, EPO, OR2J2, LY86, BCR, MSX2, EMG1, ZIM2, SLC22A13, ZNF737, P2RY6

Silenced gene: ZBTB25
